Gene list: AA-33-DN24_0.1uM
Species: Homo sapiens
Database: Harmonizome dataset NIBR DRUG-seq U2OS MoA Box Gene Expression Profiles
Description: Dose=0.1uM, Olprinone (Novartis, 4593)
Link: https://pubchem.ncbi.nlm.nih.gov/compound/4593
Set type: drug perturbation
Association: gene-drug perturbation associations by differential expression of gene following drug perturbation
Measurement: gene expression by RNA-seq

Increased expression (9):
BLVRB, PHPT1, CST3, PRAF2, COX8A, PLXNB2, NONO, RNF138, EIF3G

Decreased expression (16):
- MNAT1 (MNAT1 component of CDK activating kinase)
- PTTG1IP (PTTG1 interacting protein)
- PTPRG (protein tyrosine phosphatase receptor type G)
- TBC1D9B (TBC1 domain family member 9B)
- EIF4A2 (eukaryotic translation initiation factor 4A2)
- PPP2R2A (protein phosphatase 2 regulatory subunit Balpha)
- DYNC1I2 (dynein cytoplasmic 1 intermediate chain 2)
- DNAJB6 (DnaJ heat shock protein family (Hsp40) member B6)
- GTPBP2 (GTP binding protein 2)
- ARL6IP1 (ARL6 interacting reticulophagy regulator 1)
- NDUFAB1 (NADH:ubiquinone oxidoreductase subunit AB1)
- SRPRB (SRP receptor subunit beta)
- CREBL2 (cAMP responsive element binding protein like 2)
- BUD13 (BUD13 spliceosome associated protein)
- GRB10 (growth factor receptor bound protein 10)
- ARAF (A-Raf proto-oncogene, serine/threonine kinase)
